Organism: Homo sapiens
Source: Harmonizome dataset LINCS L1000 CMAP Signatures of Differentially Expressed Genes for Small Molecules
Set type: small molecule perturbation
Association: gene-small molecule associations by differential expression of gene following small molecule perturbation
Measurement: gene expression by L1000 assay

Increased expression (177):
KRT5, IGFBP2, IFT57, IL7R, RNF130, FZD1, ESR1, PNPLA4, NMU, HSD11B1, ANOS1, CCN5, THBS1, FLT1, NAMPT, ALOX5AP, PEG10, CFB, S100A8, ZFPM2, WLS, NEFH, H2BC5, TMED5, PECAM1,
NR4A2, TDO2, CHI3L1, COPA, APLP2, CD93, STS, ECM1, RGS10, AGA, IER3, CD52, CD46, SULF1, DHCR24, FN1, SEPTIN2, SOX17, AZGP1, PTGS1, CKB, ALDH5A1, CLDN3, GNMT, ANO1,
CA2, LTB, DNAJC15, ORM1, SCG2, CASP7, DUSP6, IGLL1, ADAM9, PCSK6, CHST15, COLEC12, CD14, CFI, EGFL6, SELENBP1, PLA2G2A, PDGFRA, KRT19, CLIC4, SCGB2A1, CXADR, MAPK1, FCGR2B, BTG2,
CRP, DPYSL3, LAPTM5, HSPA13, TTC3, S100A12, LY96, CCN1, FOS, VNN1, 1060P11.3, COL11A1, FPR1, TPSAB1, CTTN, PRKACB, FILIP1L, VTCN1, CYP51A1, GMFG, PTTG1IP, H2BC21, DCN, ACKR3, GGCX,
GSN, TNNT1, CLCA4, EMP1, CD164, CCL2, FABP4, CCL20, STK17B, TFR2, GADD45B, CPE, KCTD12, TIMP3, TMEM45A, RARRES2, CXCL10, HLA-C, PCDH7, IGF1, BTG3, THBS2, SOD2, CD47, CYP2J2,
GASK1B, OLFM4, EXPH5, HLA-F, TACSTD2, S100A9, TNFAIP6, TNFSF10, MMP9, FGFR3, HLA-B, A2M, SERPINA3, ADD3, CYP2A6, AEBP1, L1CAM, CLIC5, LGALS3BP, SERPINF1, SERPINA1, TPSB2, LEF1, HLA-G, CANX,
NEBL, PAPSS1, ASPN, ATF3, CYP4B1, NFIL3, EGR1, SLPI, GBP1, MYC, PRKAR2B, LCN2, SPON1, AREG, ALB, VAMP3, RCAN2, HSD17B6, MAOB, TNNC1, CXCL8, RGCC, C3, CLU, SESN1,
SDC2, TMEM158

Decreased expression (180):
SFRP1, ST3GAL5, ABCA1, PCM1, GOLGA8A, GRB10, HK1, WIPF2, MID1, CROCCP2, KIF14, RGS2, SLC22A3, MELK, CHD9, ANKRD36B, TRAK2, ZNF266, MGA, KEAP1, PLAAT3, TNPO1, MED13, PNISR, SACS,
MYO10, JMJD6, ACBD3, DNMT3B, TFF1, HOXC10, ASXL2, TSC22D2, NCOA3, JADE1, TGFBR3, TCERG1, NOTCH2NLA, TBX3, KIF2C, MGLL, STX1A, PRKCA, AAK1, TSEN2, DDIT3, CCNF, BAZ2B, USP6NL, TBL1X,
SYNRG, EFHD2, RRS1, TLCD3A, AXIN1, ATF7IP, RETREG3, JADE2, ALDH3A1, CXCL5, ZBTB38, JARID2, PIK3C2A, SETD5, UPF2, ZNF189, ETV5, DDIT4, DCLRE1C, CNOT4, CDC14B, ZNF146, PIK3C2B, CHSY1, RAB11FIP2,
DIO2, C2CD5, RNF111, FAM216A, SNX11, BRPF1, LOC100272216, RUNX3, CEMIP2, WAPL, PURA, OXTR, BRCA1, TOX3, TCF4, SUV39H1, CEP350, VAV3, DNAJB1, SRC, ANKRD17, KRABD4, RAD9A, AFF1, KANK2,
IGHA1, ARHGEF7, RPP38, WAC, ARHGAP12, LARP4B, NMT1, ARID4B, TIMM9, BLM, FAM222B, PPARG, BASP1, GARRE1, TSPYL5, AURKA, GOLGA8H, NEDD9, CSGALNACT1, INTS6, SLC7A1, AMIGO2, ZMIZ1, TCIM, PDS5B,
LDHB, PLEKHA5, TESC, NDE1, PTPN12, KCTD5, MYO1E, CBR3, BMPR1A, MED1, INSL4, PSPC1, ZNF282, PPP1R10, SEPHS1, FGF13, HSPA2, ZBTB35, HOXC6, IGFBP4, FNDC3B, AURKB, KANK1, CDK12, GLDC,
N4BP2L2, FNBP4, PTGES, ZMYM2, CDC25B, PIP4K2B, SETX, PPFIBP2, ZNF451, ATF1, EDRF1, AKR1B1, DKK1, EXOSC4, NUP62, DNAAF2, KIAA0485, BAZ1A, POLG2, CEBPA, GATM, CHMP6, MPRIP, SIRT1, ZC3H4,
PDGFA, CDH2, PFKP, FAM193A, IRF2

Set: BRD-K84203638_4-[(1-methyl-2-oxo-1,2-dihydroquinolin-4-yl)oxy]-N-(4-methylpyridin-2-yl)butanamide_A549_6.0_h_10.0_um
